BD-96-HO33_0.01uM
Homo sapiens, Harmonizome dataset NIBR DRUG-seq U2OS MoA Box Gene Expression Profiles

Dose=0.01uM, 3-(4-Chloro-benzenesulfonyl)-1-(3,4-dimethyl-phenyl)-imidazolidine-2,4-dione, Known Chymase inhibitor targeting CMA1 (Novartis, 10407325)

Link: https://pubchem.ncbi.nlm.nih.gov/compound/10407325
Set type: drug perturbation
Association: gene-drug perturbation associations by differential expression of gene following drug perturbation
Measurement: gene expression by RNA-seq

Increased expression (18):
- ZNF441 (zinc finger protein 441)
- COLQ (collagen like tail subunit of asymmetric acetylcholinesterase)
- FCRLB (Fc receptor like B)
- METTL2B (methyltransferase 2B, tRNA N3-cytidine)
- NAPB (NSF attachment protein beta)
- IL2RG (interleukin 2 receptor subunit gamma)
- SERTAD1 (SERTA domain containing 1)
- HNRNPC (heterogeneous nuclear ribonucleoprotein C)
- NINJ2 (ninjurin 2)
- CTTN (cortactin)
- YIPF4 (Yip1 domain family member 4)
- ZNF630 (zinc finger protein 630)
- DDX60L (DExD/H-box 60 like)
- KANSL1 (KAT8 regulatory NSL complex subunit 1)
- CDCA7L (cell division cycle associated 7 like)
- ANAPC10 (anaphase promoting complex subunit 10)
- ZNF114 (zinc finger protein 114)
- AAAS (aladin WD repeat nucleoporin)

Decreased expression (1558):
DALRD3, PPP1R7, PRR5L, TMEM11, SNX11, MGAT4B, LONP1, TIPRL, AP3S1, RCN1, COLEC12, SH3PXD2A, PISD, CACNA1A, INTS4, MT1X, LDLR, RFC2, DLST, ATG10, CEBPG, ZNF740, DYNC1LI1, BAIAP2L1, STOML2,
UBE2E2, STRN4, DAG1, TCP11L1, RCC1L, TMEM25, SLC25A4, KIF9, SURF2, RNF4, TMEM185B, MKRN2, FBLN1, DTNBP1, DEXI, SEPHS2, RBFOX2, BHLHE40, MIURF, FBXO22, CALU, OXSR1, ZFAND5, EMILIN2, SRP9,
TCF15, TRA2A, UBE2D2, IFNGR2, PKN2, BMP4, B4GALT1, CSNK1G2, SMARCC1, MYO9B, PPP1CB, PLEKHF1, HS6ST1, DDX54, SOAT1, SLC39A9, CD2BP2, ZBTB5, NOL9, USP7, SETD3, FZR1, LLPH, IFT38, GINS3,
SIGMAR1, DAND5, OAT, GALNT2, CCL26, CAMK2N1, PHF1, HS1BP3, ZSWIM8, ORC5, PHF20L1, CYTH1, XPO6, ORC3, JPT1, ZSCAN29, SLC61A1, KCNJ3, ARPP19, MED24, KIF18B, SLC7A5, AGO2, TP53BP1, TUSC1,
SFMBT1, ADGRA3, EXO5, SNX6, GTF3C4, SAMD8, GLTP, UHRF1, SRPK1, ALG3, RND3, PRKCH, RFK, EPDR1, TOR1A, M6PR, DZIP1, FAM241A, FAM120A, TUBB6, OSMR, MANBAL, TCFL5, KLHL5, KDELR2,
VDAC2, VAMP5, SUMO4, REXO4, TRIM5, PLK3, ACTR8, PIAS4, MTMR3, GSTM4, RCAN3, EFNA1, RBIS, SOX9, RBM23, RHBDD3, PDCD7, SF1, WSB2, POU2F1, SVBP, SYCP2, DGKD, PDIA3, PSMB8,
ATXN7L3, CIZ1, PCNX1, RGS12, CCNY, COQ5, OGFOD3, PHTF1, DAAM2, AGAP3, NUDCD1, TRIM41, PEX14, ATL3, INSIG2, URB2, DNAAF2, RAI14, FANCI, ZMPSTE24, MAOA, PCIF1, IDH3G, GNAS, OCEL1,
THOC3, CMBL, DUSP11, ARHGAP1, AAR2, PFKFB4, INTS10, NCS1, LAMB3, SNX21, CNOT1, GGCT, LPAR4, KPNA3, UAP1, PREX1, DDIAS, REST, ANKRD13D, MCFD2, CYFIP1, KAT7, UBOX5, MRPL3, SYF2,
MRPL41, TMEM186, FAM222B, NLE1, TLCD5, AHNAK, MSL3, SSH3, SERPINB1, DHRS11, DNM1L, LAMP2, POLE3, EID2, CD59, ZNF706, GXYLT1, MTURN, NSMCE2, UBIAD1, VMA12, ACAP1, HPCAL1, YWHAQ, DPH2,
ABT1, PLIN4, ENO3, ACADS, FEM1B, SLC20A1, MPC1, VPS28, AMFR, LAMP1, MED14, SLC25A11, DMTN, MXI1, F12, CMC1, OTUD3, STMP1, HYAL3, WDR45, ZCCHC17, MRPS7, KIFC3, DLGAP3, GMEB1,
PARP1, PARVG, ZFP64, GATB, ZNF358, ITGA7, ATP6V0B, DENND5B, WDFY3, EXT2, TRMT2A, GLG1, TELO2, TMEM53, CKAP2L, GLS2, EMC10, C8orf88, RNF7, JRK, STAC, C1orf159, RETREG3, ABHD12, APPL1,
CNPPD1, PPP2CB, BBC3, SEC22A, CEBPZOS, IARS2, TGFBI, B4GALT3, SIN3B, TMEM120B, BMS1, MRPL53, ZNF514, DLC1, TMEM50A, ODF2, ZFHX3, HACD2, PPIL1, SMG1, ZFYVE27, SERPINE1, MAST2, SLC44A1, DCTN2,
MAP3K7, COX10, STRA6, SKIL, HCFC1R1, ALG1, CCDC28B, PLXNB2, CLEC16A, CDS2, DNAJA3, ABHD11, ADGRE5, DHRS7, TSPYL2, ARHGEF17, HILPDA, EEPD1, WWC3, CDK9, DHRS2, KLHL12, SLC10A3, NELFA, GOLGB1,
FOXO6, CTSB, SPTY2D1, NUB1, HNRNPLL, UPF3A, SERBP1, ERCC6L2, POLR2A, BABAM1, DCUN1D1, RAB40B, ETV5, TANGO2, RAVER1, RTCA, RPUSD2, ACBD6, COPS8, DOCK5, AP2B1, SCAF1, FXYD5, STIM1, CHKB,
LIN52, OXCT1, GRPEL1, LSM10, ARMC8, SLC16A1, FUBP3, CHKA, TMEM243, SSC4D, ZFP62, PATL1, MRPS33, VTI1A, PYCR2, RSU1, APTX, EIF3L, SERTAD2, GNB1, MRPS10, DVL2, NCAPH, STAG2, NSMCE3,
PDLIM3, PPM1M, GPSM2, ARHGEF18, ZBTB48, DIPK1A, MAPK9, VRK2, SF3A1, TMCC1, VPS26A, PAWR, TXNL4A, GRB2, PSME4, IGSF8, MRPL50, MDP1, DCAF4, VSIG10L, GLOD4, MACF1, PRELID3A, TAC4, UBE2Z,
VASN, SLC7A6, ITM2C, PSEN2, L3MBTL2, EPHX1, EHBP1, PXMP2, COMMD7, DMWD, RELL1, CPSF2, GIGYF1, OTUB1, PDAP1, AK4, VMA21, CCT8, ARHGEF1, BECN1, MAPK3, MPHOSPH9, HSPA13, CCT5, DNAL4,
PLIN2, TOMM22, NAA40, KLC1, RPL14, TGM2, ATP8B3, TP53INP2, CMAS, TAF9, PRDX2, SEPTIN8, MIEF2, PTMA, NT5DC2, LINS1, TRADD, LMO1, CMTM6, COL4A1, PPP2R1B, MAGEA12, CRELD1, AGBL5, ITM2B,
ADAR, FANCE, NDUFA13, PROCR, KIF11, KDM5B, CBR1, FKBP14, ATAT1, IL6ST, MSMO1, ISCA1, NOP10, RPS6KA3, STX4, CARD16, EPN2, PPM1D, SHC1, ZKSCAN5, ARHGEF26, CTSA, ARFGEF2, TULP3, RCOR3,
PPIE, TWF1, FBXO11, RAN, HYLS1, COL5A1, COG3, HDGF, DHX35, SMUG1, EFNA4, USP39, FKBP9, TTC39C, ATP5F1B, ARL4A, MRM3, CTPS1, TRNAU1AP, ZFAND2A, TNFRSF10B, DHX16, WWC1, HOXC9, FAM204A,
PPARA, TMEM214, GADD45A, CRLF1, LAS1L, ARSA, FBXL15, TRIM45, MIER1, TTC9C, SLC43A2, IMMP2L, ZNF7, GANAB, NOMO1, ZNF473, LOXL4, PIN4, PHLPP1, LEMD2, GPATCH4, RBL2, CAND1, PDCD2L, NCKAP1,
NABP1, MXRA8, RRP36, FKBP2, TOP2A, BCCIP, GALNS, TMEM63B, SLC25A13, CAPN15, PLEKHG4B, PRIM2, LMAN2, PGM2, TNFAIP1, GTF2IRD2B, SERPINB8, SVIP, CSTB, FAM20C, ZNF263, MYD88, EIF4EBP2, CDC42EP1, ALS2,
TREX1, RFWD3, GNS, ARMCX3, POFUT1, SCMH1, LTO1, CLPX, FOLR2, TXNRD2, ANKRD44, GPM6A, BZW2, DHX30, ZBED8L, PDZD11, ZXDC, B3GNT4, PBDC1, ERGIC2, ALKBH7, CTNNBIP1, HR, LRFN4, CCDC22,
CMTM4, THAP11, SCYL3, ZNF609, FASTK, KIF1B, RILPL1, SEC23B, RBM39, PRMT7, RBM3, EPB41L1, THAP4, INAFM2, BRD7, C1orf216, RPE, TMEM237, SRPX2, NDN, NME1-NME2, INO80B, IDS, ARHGAP10, PPP2CA,
MAGOHB, TBCC, ABHD14A-ACY1, NPRL2, PAGE2, ICAM3, ASCC2, RPL4, SC5D, HSPG2, MRPL20, NOTCH2, CLIC4, ECM1, SCLT1, AEN, ACD, SOCS5, TMEM33, POLL, RPL3, DLAT, TXNL4B, ABRAXAS1, MBD4,
MPND, PRDX1, PCNT, SSR3, CLU, CALML4, DNASE2, MAB21L4, RABEP1, TUBGCP3, CDC45, MAPKAPK2, SEPTIN7, KIF13A, RHOQ, POLR2J, MELK, TUBB, MPRIP, DNAJB1, RGS3, COL6A1, SERTAD4, SF3B2, GTPBP4,
SIRAL1, ARL16, NSUN5, RPS12, EXOG, DEPDC1, DGCR8, SNRPA1, CDKN3, ALG14, CHCHD2, RAD9A, FNDC4, SRSF4, DEK, TLNRD1, VPS33B, NUP133, FUNDC2, TATDN2, PRKD3, GPX4, IQSEC1, MMP9, DGCR6L,
MBOAT7, SLC4A11, RAB14, CC2D1A, AFG3L2, GATD1, PAPSS2, RPS28, TMEM254, NUP214, ZNF281, C8orf76, RASSF7, ZNF530, FBXO5, TANC2, ACOT1, CCNYL1, AK2, SUPT16H, NINJ1, CEP131, SLC39A11, MED12, TMEM160,
MAGED1, TPTEP2-CSNK1E, CRELD2, ZNF584, TGFBR2, ZNF337, SLC39A14, DSCC1, DDX49, SPNS1, PFKFB3, FXR2, CDC25B, SLC38A12, FBRSL1, PHRF1, EIF3J, PRMT6, DENND5A, OTUD5, ALKBH3, PEX2, UBAC2, FOCAD, ZDHHC4,
MAML1, MON1B, TIPE1, PRKX, ZNF384, INKA2, PSIP1, GALNT10, IFT22, ANTKMT, ERLIN2, COIL, RBM26, MTG2, SIRPA, GTF2B, NIFK, CKB, RC3H2, TOP3B, ZNHIT6, GLYR1, GNA13, TP53RK, C6orf62,
EPB41L3, DAD1, FBL, CISD3, JUN, ARC, PABPC4, TXN2, MAST3, TBC1D25, UBR2, LAPTM4A, PFKFB2, TYK2, RRAGC, TRIM21, FAM117A, TRIM14, DDX11, BCL9L, SMAD6, CDC50A, ITGB5, P3H4, ANXA8L1,
GUF1, TUBB2A, SRSF8, FBXW5, TXNDC9, AMPH, SPA17, FKBP5, TMED5, CYB561, OSBPL3, LARP6, MCM7, NLRP2B, HDGFL2, ANXA11, PTPN4, DTYMK, GOLGA7, HADH, SEL1L3, NDUFB10, DBNL, PSPH, NELFB,
UHMK1, LPGAT1, NIPBL, CERS2, PSMF1, CKAP2, SIK2, ADIPOR2, PRCP, CMSS1, BORA, ALKBH4, MB21D2, MED26, RAB8A, KIF3C, ADCY6, LBR, SRF, SPATS2L, SPANXA1, SND1, MED6, PARK7, XRCC5,
RBSN, AGPS, SNU13, ERP44, DOCK2, CYB561D1, NSA2, HEXA, ARRDC2, SLC2A4RG, SHB, FLYWCH2, BIRC5, CDK5RAP2, WDR83, ATP6AP1, TSPO, RNMT, KCTD20, TFB1M, PPDPF, RCHY1, TEX264, ARFGAP3, PDHA1,
SHC2, DNASE1L2, BCL3, VPS35L, SOD2, ZNF821, SLC25A3, HAUS2, SLC25A23, ACTR5, AURKAIP1, ETAA1, TRIM27, SNRPA, ADARB1, PDHB, DIAPH1, NIPAL3, DYRK2, PKMYT1, IFI27L1, PRPF38B, EML3, RNF144A, FAM120B,
SRC, PTCD1, G3BP1, CTDP1, CYLD, SNW1, SPG7, SLC3A2, MRPS5, PFKP, DNAJC30, LBHD1, CST3, CHST12, ASAP1, TFRC, ERI3, TOB2, CBX6, SP3, ARHGEF7, NR2C2AP, RNPEPL1, MSL1, PPP1R21,
PWP1, P3H3, SLF2, MYO1B, TMX1, GABARAP, UBE2L6, SEC14L1, FZD6, HSPD1, ST6GALNAC6, ZFR, SPRYD3, SLC35F6, TRAF3, NACC1, ATG7, PHF19, ELK4, HNRNPA2B1, TANK, SLX1B, ADAM9, ADRM1, RPSA,
INPP5D, SEMA7A, TNNT2, ITGA5, LIN9, VPS8, ERC2, XRCC3, RERG, NOLC1, IWS1, CIAO1, MICALL1, SOCS1, TNIP1, SELENOF, SERPINB6, SLC25A37, MAN1A2, AGPAT5, MRPS34, CX3CL1, ITPKA, LRP8, RANBP9,
USP9X, SMC1A, EMB, BCL11B, SMYD2, TRIM47, LSMEM2, CHSY1, RPAIN, ERCC6L, IFI6, WNK1, BRD8, RPN1, UBL4A, GORASP2, DUSP12, NUDT16, SARNP, TBC1D22A, PNO1, POLR1A, PML, AKAP12, POLR3GL,
NDUFS8, POLR3A, HSPA4, UPF2, RIOK1, UQCC3, DSEL, ALDH9A1, TFAM, UPP1, MRPL24, GXYLT2, ADGRA2, SUV39H1, NEURL1B, PAK4, WDR11, PPP1R16A, SHKBP1, CHEK1, GCNT1, CBFA2T2, TMUB2, FANCA, SLC46A1,
SACK1D, ARPC1B, HIPK1, R3HCC1L, SSX2IP, CCDC6, GOLGA3, TNIK, FASTKD4, KDM2B, TRIP6, CLTA, EIF4A2, USP35, RAB5IF, SDCBP, PPP1CC, ARVCF, PLXNB1, MAGED2, PARD3, PABPC1L, ZMAT3, VAV2, EIF3B,
RASSF2, FOXS1, PRRC2B, ENKD1, PLAU, DKK3, FURIN, ABHD16A, TSR1, CPT2, UBLCP1, CCNE1, SMAD7, PALM3, CMTR1, TMEM51, MT2A, EFR3A, RNF31, APOL1, RPGRIP1L, TGIF1, CCL3L1, BCAS4, NUF2,
CCDC85B, DYRK3, AGAP1, DPF2, PRMT2IP, RPL32, MCF2L, MAIP1, ZSCAN32, ABI2, WDR27, ERVMER34-1, SLC67A2, PTPN2, MAP3K9, SIRAL2, TOMM34, NUMA1, SEMA4D, ZSCAN25, EIF1B, RIOK3, GEMIN8, GDF15, TAF3,
SLC7A8, CANT1, SFTPA2, LMTK3, P4HA2, PHPT1, SETD4, SBK1, TMEM179B, PRKCZ, SMARCD1, SNX7, SLC19A1, PDCD11, COX17, AUTS2, FBXO25, SCN1B, TRAF3IP2, TMEM39B, FIBP, LTBP3, MOB1A, SERPINE2, C1orf198,
PKD1, KIF22, ING4, ECSIT, NOTCH2NLC, ERI1, APP, GFPT2, JPH3, PPHLN1, CFAP36, POGZ, FAF2, DDX56, C19orf53, INPP5K, KHNYN, SYNCRIP, CAMLG, INO80C, LUC7L2, SLC2A1, GOT2, MID1IP1, PLAGL2,
GNPDA1, TMEM45A, RPS19BP1, PLS3, PTGES2, RPS20, CCDC157, BLOC1S5, ING5, ITGB3BP, C18orf32, MCM8, RUNX2, TRA2B, TGFBR3L, WFS1, APOLD1, UBN1, UBTF, RPS11, COQ10A, PTPRJ, PANK4, ARMCX2, USP30,
E2F6, PNMA6A, CNOT11, FAM50A, PRAME, COMMD2, ZNF783, COX19, UBFD1, MAP3K3, SLC39A10, BORCS7, FTL, ATP2C1, PDE6D, MYL9, CASTOR1, MAPKAPK5, TTLL10, HNRNPH3, IMPDH1, BLMH, SEMA4C, ATXN10, RAB24,
STK17B, FYN, DSTYK, MED11, CORO7-PAM16, KCNN1, PGAM4, HIP1, EFCAB14, LITAF, RNF135, CSNK2B, RBM22, PREB, ARHGAP5, MPP3, PRC1, VPS39, COX11, S1PR3, HMCES, BAZ2B, RPL23, STT3A, RAD50,
AZIN1, KIF24, PRKCQ, VTA1, ZNF599, NUFIP2, TTC8, P3H2, CCDC59, RTN4RL2, ZNF875, POFUT4, RANGRF, CDC6, COTL1, NEIL1, SMNDC1, PRADC1, ERH, SPACA9, EXTL2, P2RX4, ITPK1, CSNK1D, PTPRM,
CLPTM1L, DOCK6, PXDC1, RPS4X, NPC2, BTBD10, TEAD4, PEPD, NRG1, TRIM7, RAB29, GNPNAT1, MTMR2, CORT, TNNT1, PPP1R13L, RNF213, WNT6, FAM47E-STBD1, METTL14, HNRNPA1, AP1M2, HLA-B, PLAC8, SPRED2,
HSD17B14, TRIM28, ZBED1, UTP15, APOBEC3C, TRUB1, HGH1, CADM4, EGLN2, STAT6, PRPF19, IMP4, EAPP, IPPK, RPUSD1, PIGV, NDUFA10, MICAL1, GON4L, RUBCN, NCOA6, MED28, CUX1, FZD5, SLC30A6,
RABL2A, DCP1B, MLLT6, GCSH, PQBP1, CARMIL2, AEBP1, EP400, MEPCE, ANKRD9, RPP14, CEP170, USP13, SLC25A24, AGO1, ATP5F1A, SIRT3, EED, JAK1, TRIB2, PDZD8, TMEM219, PPP2R3C, RBL1, TPK1,
SLC75A1, NME7, DERL2, SEC61A2, PHETA1, DGAT2, PNRC2, LDHB, YBX1, ZNF346, TK2, WDR33, GAREM2, MTHFD1L, SIAH2, ERAL1, PSEN1, SP6, STAU1, GJA1, TTI2, APMAP, RECQL5, IER3, RRM1,
NCDN, ITPRIPL2, SLC66A3, PTPN18, TMEM91, GGT7, CAB39, UBA5, ACTR2, ARL17B, EIPR1, AACS, TAF12, KIAA0319L, WDCP, RBM10, GPNMB, DHX8, MTERF1, ECHS1, AP4M1, MLH1, STUB1, DDX55, ANAPC1,
ZDHHC9, SLC27A1, NEMP2, PLAGL1, TIMM17A, ZNF853, SLC23A1, GABPA, DDB2, PAIP2, ZRANB2, MRPS30, BCLAF1, VAMP7, NCOA5, FGF23, DNLZ, TESK1, TMBIM1, FAM156B, LYRM4, LZTS1, UTP14A, DTNB, DBI,
SPRED3, EIF2B5, ATP2B4, DDI2, RAB3IP, RTKN2, GALNT17, SPATA24, ZNF22, NAA60, ILK, HGSNAT, TPGS2, ZNF527, RAP1GAP2, SMARCB1, GOSR2, PRR5, COQ8B, HSPA12A, CXADR, ASH2L, IFT27, ZNF343, LIMD1,
ABHD17C, NECTIN1, CHDH, TRIM35, EMID1, CIB1, PHF10, SRRD, HEATR1, C6orf47, TLE2, ZNF410, RAB27A, CASC3, SKI, SYMPK, INTS11, SF3A3, RSF1, GRSF1, GLRX2, PRCC, SNAI1, PPID, PIK3C2A,
SESN3, TRAPPC2, PAIP2B, ARF1, NUDT4, SZRD1, PANK2, EIF4ENIF1, TMED9, B2M, PTPMT1, RNASEH2C, MRPS11, EHMT2, INPP1, CPEB1, HDAC11, PBRM1, SLC35F2, GPBP1, SMARCD3, WBP11, DBR1, UPF3B, CAPRIN1,
SLC25A21, SLC9A1, TRIM44, ADAM10, CASP4, NUBP2, CPSF7, GOLT1B, PTCH1, SCAF11, PRPS2, PARP9, HMGA2, EIF2D, POLR2L, ARF4, COPS5, CDK13, CLASRP, ALPK2, CLASP1, KCTD2, MANF, TMEM184B, USP48,
PLOD1, ADAMTSL5, USP46, TMSB15C, TTC31, ZFYVE1, ALCAM, VAT1, DNAH14, CENPB, SFXN2, STIL, RBMS2, MECR, C1D, MBOAT2, NEK4, MYC, CCDC90B, THAP12, INTS8, CHUK, ACTG1, TMEM161A, SLCO3A1,
FOXA2, ANKHD1, FEN1, RPS5, CCDC85C, DEPDC5, TBK1, PAQR4, LSR, RRAGD, POLR1D, HSD17B4, MAT2B, ZNF768, COPRS, HAUS8, EXD3, VASP, GATC, CPOX, SDC4, VPS54, ZNF770, BAAT, ST6GALNAC5,
SKA1, NDC80, PANK3, OGFOD1, MAP3K2, PDLIM5, RMDN3, SLC25A25, LIN37, OLFM1, NOTCH1, TNFAIP8L2-SCNM1, NIF3L1, ZDHHC23, MIIP, ST3GAL1, SLX4, GYS1, ANKRD12, DNAJC5, COPB1, TCP1, NRXN2, TRIP12, KRABD4,
GCC1, CHCHD6, TAF13, BBX, PPIC, TMA7, GSTO2, MCM3
